SLC26A9
Homo sapiens, Harmonizome dataset LINCS L1000 CMAP CRISPR Knockout Consensus Signatures

solute carrier family 26 (anion exchanger), member 9. This gene is one member of a family of sulfate/anion transporter genes. Family members are well conserved in their genomic (number and size of exons) and protein (aa length among species) structures yet have markedly different tissue expression patterns. The product of this gene is a highly selective chloride ion channel regulated by WNK kinases. Alternative splicing results in multiple transcript variants encoding differing isoforms.[provided by RefSeq, Dec 2008] (NCBI Entrez Gene Database, 115019)

Link: https://ncbi.nlm.nih.gov/gene/115019
Set type: gene perturbation
Association: gene-gene associations by differential expression of gene A following perturbation of gene B
Measurement: gene expression by L1000 assay

Increased expression (250):
TACSTD2, KRT19, GOLGA8A, CRABP2, COL4A5, HPGD, CDH3, AMIGO2, PEG10, HOXC6, PTK2, LAPTM4B, HOPX, XIC, EIF4G1, CRIP1, GLS, CCN2, LGALS1, GAS1, GREB1, CYP4B1, SLC34A2, VAMP1, GAPDH,
SLC39A6, KLK10, SIRT3, ZDHHC6, PRP4K, DLK1, CSAD, NPR3, LPP, PROS1, SMARCA1, MYOF, WT1, PHLDA2, COL10A1, TNFSF10, ENTREP1, PLAU, DLG5, SFTPB, PALLD, ATP2A2, BCHE, WWTR1, PUF60,
VCL, GABRP, PDGFD, LGR4, MATN2, SCRIB, IGFBP2, NKX2-1, SCGB1D2, PXDN, HHEX, CTSH, TMEM243, PNN, PTPRE, LIMCH1, SFRP4, NELL1, RAB25, MAMLD1, TFAP2C, NDNF, IKBKE, CASP10, SERPINB9,
GSTA1, RASSF2, USP32P2, LAT2, KRT7, SIK1, IGFBP4, CXADR, TNNI2, DKK2, DPY19L1, PNISR, PTPN13, CST6, KLHL41, IFI44L, KRT17, ARMCX3, ABLIM1, MYL1, NEAT1, F2R, CDH11, FGD6, ARHGDIB,
RCOR1, PLXNC1, OLFML2A, ARHGAP29, KRT15, TBX3, DUOX2, MYL2, IGF2BP3, GOLGA8H, PLSCR4, FBP1, GUCY2C, ARMCX2, STAT1, TCF7L2, MUC16, MB, DHCR24, COL4A3, IRX5, SNHG14, S100A2, SNX1, CKM,
YTHDC2, TM4SF1, FZD2, ZNF83, MAP7, HS3ST1, GSDME, MARCKSL1, WLS, CEACAM5, CALD1, RBM26, ADCY9, EFHD1, NBPF10, CUX1, DHRS1, SCUBE2, SRSF6, MUC4, PDLIM2, ZNF117, STX16, ADGRL2, OLFM1,
INSR, SF3B1, ISLR, GSTA4, SFRP1, SVIL, RFTN1, VCPKMT, PRDX1, LDOC1, DAPK1, TBC1D4, TG, HNMT, RGS13, CAPN3, EGR2, EEF1A2, PLS3, DUSP2, LY6E, ACTA1, SCAF4, ANOS1, EHD3,
RSRP1, GRHPR, TNNC2, TBC1D9B, COL5A1, TOP2A, SPINT2, IER2, CYP2B6, PNMA8A, NR2F1, FUBP1, TKTL1, MPDZ, TTN, LTBP2, MEIS2, SLC23A2, NFIB, KTN1, AQP3, ISG15, CEP55, SRSF5, MCM2,
EFNA5, TTC3, QPCT, SEPTIN10, LMNB2, SEPTIN9, DPYSL3, COL11A1, VTCN1, RUFY3, PGGHG, ESR1, BCL6, LMO2, SEC31B, ALDH1A2, FMO1, MYBPC1, SGK1, BICC1, KRT13, LY96, AHNAK, SHCBP1, SLC6A14,
RYR1, KLK11, KCNK3, SERPINB4, NES, HNRNPA1, LDLR, HAND2-AS1, CTNND1, BICD1, STON1, MX1, DOCK1, RALGDS, CPSF1, PGAM1, GGA2, DCLK1, LY6D, INPPL1, IFI44, WNT4, AKAP13, BPIFA1, HMGN1

Decreased expression (249):
S100A9, S100A8, GLUL, LTF, TIMM17B, TNIP1, SORBS1, MBD1, MT1M, GLOD4, SPINK1, AKR1C2, IL7R, DHDDS, CA2, POLR2D, MT1X, GPX3, PLA2G2A, LCP1, IFRD2, AKR1C3, ASNS, CNOT4, FGF13,
TUBB2B, S100P, CHAC1, MT1F, ATP1A2, MT1E, FOXD1, AKR1C1, RBM34, HP, SNCA, TPSAB1, CHRDL1, BEX1, SERPINA1, LCN2, G0S2, CD36, MCOLN1, GPX2, LEF1, CST3, MT1G, UCHL1, EPHB2,
MGLL, AOC1, ANO10, BIRC3, CFB, RELN, PCK1, JCHAIN, CHI3L1, PDZD2, H1-2, PRKAR2B, GARS1, DYNLRB1, SYNGR3, SLA, ADIRF, USP7, CLU, ACKR3, PLCB1, MS4A4A, RCAN2, MT1HL1, ERAP2,
SLC26A2, ARHGAP15, H1-10, FBLN1, SRPRB, ADH1B, MECOM, COQ8A, CCL20, PLTP, HSPA2, PLBD1, SOD2, CDO1, CEBPB, KYNU, ITIH5, CA12, TMEM176B, GGH, AREG, HILPDA, SNX10, PLEKHB1, EIF4EBP1,
STOM, S100B, WNT5B, PCOLCE2, PLD3, HMGA1, PTPRZ1, PLPP3, IVNS1ABP, REG1A, SYBU, LYZ, TUBB2A, AQP9, MMD, PIP5K1B, ACAA2, SLC39A14, SH3BGRL3, PDGFC, BBLN, ADH1C, LAGE3, HBD, FEZ1,
FAM107A, CTH, DNAJA3, KLRB1, RCAN1, PITPNC1, GPRC5B, TADA2A, FPR1, MT1H, F3, MCTP1, ATF3, FKBP5, SV2B, ST18, PSAT1, TCEAL2, DKK3, ASXL2, AZGP1, AOC3, FKBP1B, GREM1, C5AR1,
ING3, UAP1, ADIPOQ, ACOT7, CNOT7, MAL, SOX9, TMBIM1, TENT5C, TMEM176A, ATIC, KIFAP3, CLGN, HSD17B2, XBP1, ID1, FAR2, ACAT1, CEBPD, CEMIP, VSIG4, TNFRSF1B, TECR, ELL2, RABEPK,
PTGS2, COPZ2, TFDP2, PRDX2, HAMP, ORC5, H1-0, PPP2R3C, ADAM28, PAM16, CYFIP2, NRN1, SELPLG, PRR5, SNX11, RARRES2, AP1S2, CLEC3B, LEFTY1, GGPS1, SMTN, SEC14L2, PGCKA1, SALL1, FGL1,
ICAM3, NPTX2, MANSC1, CRK, RSL1D1, ATP6V1F, PRODH, FABP1, MRPS18A, H2AC8, COCH, STEAP1, NAT1, GCA, PHGDH, NIBAN1, ROBO1, CIDEA, SLC4A4, OGDHL, APOLD1, MRPL20, LARP6, DCXR, FNTA,
ATP2B2, SCRG1, PRR4, GOLT1B, GAP43, SST, ABHD5, TIMP4, TNFAIP6, MYRIP, UXT, L1TD1, HBB, CFD, TMEM47, UCK2, GPC3, FHL1, RNASE6, FBLN2, ITGA7, CACNA1A, DYNLL1, SLC1A3
